Gene list: CPC020 A375 6H-medroxyprogesterone 17-acetate-10.0
Species: Homo sapiens
Database: Enrichr library LINCS L1000 Chem Pert
Set type: genes differentially expressed after treatment with a drug or compound
Resource: https://clue.io/

Up-regulated or higher (11):
- ARIH1 (ariadne RBR E3 ubiquitin protein ligase 1)
- POLR2I (RNA polymerase II subunit I)
- DPYSL4 (dihydropyrimidinase like 4)
- ADH5 (alcohol dehydrogenase 5 (class III), chi polypeptide)
- SLC14A2 (solute carrier family 14 member 2)
- CYP51A1 (cytochrome P450 family 51 subfamily A member 1)
- ADAMTS8 (ADAM metallopeptidase with thrombospondin type 1 motif 8)
- CLDN15 (claudin 15)
- BMP10 (bone morphogenetic protein 10)
- EPOR (erythropoietin receptor)
- APBA1 (amyloid beta precursor protein binding family A member 1)

Down-regulated or lower (1):
AMZ2
